# CPC020 HCC515 6H-dibenzyline-10.0

Organism: Homo sapiens
Source: Enrichr library LINCS L1000 Chem Pert
Set type: genes differentially expressed after treatment with a drug or compound
Resource: https://clue.io/

Up-regulated or higher (57):
ACO2, ADCY9, ALCAM, APBA1, ARFIP1, ASGR2, ASPH, ATF4, ATF7IP, BCAP29, BEX4, BLK, BMP10, BTBD2, C11orf71, C1orf35, C2orf72, CCDC25, CCDC59, CCHCR1, CD164, CD40, CD6, CHUK, CLDN15,
CPN2, CREBBP, CXCR3, CYP51A1, CYTH1, DMWD, EPOR, ERG, ESR1, FRZB, GHRHR, GINS3, GNAT1, GPER1, HTR3A, KCND2, KDM4C, KIF2C, LGI1, PAGR1, PCM1, PDE4DIP, PHKB, PLXNA1, PPP1R17,
PRCP, REEP4, SLC14A2, SOX11, TAF4, TRIM13, UTP25

Down-regulated or lower (58):
ADCK2, ATP2A3, ATRX, ATXN2L, BTBD7, CACYBP, CAD, CDC42, CDHR1, CDKN1A, CDX1, CLN8, CXCL2, DBP, DLEC1, DPF2, EPHX2, FPGS, GJB3, HMBS, HUNK, HUS1, ID4, INHBE, INO80B,
IQCH, KARS1, KCNA2, KCNK5, KCNMA1, MOG, MPP3, MPZL1, NOX1, NPHS1, NPM1, NPR2, NPRL3, NRG1, NUDT21, OSBPL7, P2RY13, PARP2, PGAM1, PPIC, PPID, PRPF18, PRR5, PTPN13, RAC2,
RADX, RRAGA, SERPINA6, SNHG20, SOS2, TAPBPL, TGM2, ZFAND5
